# LJP006 MCF10A 24H-WYE-125132-0.12

Organism: Homo sapiens
Source: Enrichr library LINCS L1000 Chem Pert
Set type: genes differentially expressed after treatment with a drug or compound
Resource: https://clue.io/

Up-regulated or higher (147):
DUSP4, IGFBP3, LAMA3, MET, LGALS3, SPATA20, PLAAT3, CIRBP, RPL39L, SULF1, MTSS1, SH3BGRL, IGFBP7, KDM5B, KRT6A, MS4A1, PTK2B, MYL9, MVP, STXBP1, LTBP2, EMP1, ADAMDEC1, STK26, ANXA4,
MAP1B, FBLN1, RASSF2, ITGB4, H2AC25, TRAF5, ATP9A, DPYSL2, SLC1A1, GATA6, FAXDC2, ERBB2, SERPINE1, HLA-DQA1, CCNG2, ZC2HC1A, AHNAK2, ECHDC2, VAT1, TSC22D3, BASP1, GALC, KLF7, FEZ1, LTBP1,
COL9A2, DHRS7, PTGIS, LY75, RABGAP1L, TCEAL4, CHI3L1, LGALS1, SOX4, DARS1, SRPX, IGF2BP2, JAG1, CBLB, NDRG1, LDOC1, MTMR11, LTA4H, LXN, POLD4, IRS1, MT1F, IDS, AMIGO2, IFITM1,
NT5E, LAMB3, PHYH, FN1, TGFB1I1, GSN, P4HTM, WDR45, MME, LBH, LTBP3, FNBP1, CD9, TPM1, SNCA, TPP1, BNIP3L, FABP4, TGFBR2, CAMLG, GRN, GPRC5A, ITPR3, TNIP1, ABCC3,
TFPI, ABCC1, CES1, IGBP1, ADIRF, KDM3A, SEL1L3, CFB, FLNA, TPM2, APOD, BTG1, CYTH1, FCGRT, TFPI2, MYO6, DNAJB2, ITGB5, PSAP, FXR1, IDUA, OGT, PNRC1, ORAI3, FADS3,
CRIP1, PBXIP1, HMGA2, ACKR3, AHNAK, ITGAV, MFAP5, TPBG, CDH13, LAMC2, RRAS, RTL8C, ST6GAL1, SCNN1A, SPAG4, ARMCX2, GAA, NPC2, ITGBL1, OPTN, CFLAR, YPEL5

Down-regulated or lower (147):
ANP32E, ASF1B, ASPM, ATAD2, AURKA, AURKB, BARD1, BIRC5, BUB1, CCNA2, CCNF, CD36, CDC20, CDC25A, CDC45, CDC6, CDC7, CDCA3, CDK1, CDK2, CDKN2C, CDKN3, CENPA, CENPN, CENPU,
CHEK2, CKS2, CXCL8, CYCS, DBF4, DCXR, DDIT4, DEPDC1, DLGAP5, DONSON, DSCC1, DTL, DTYMK, EDNRB, EIF4EBP1, ESPL1, EXO1, EZH2, FABP7, FEN1, FGFR3, FOXM1, GABBR2, GAL, GBP1,
GGCT, GINS1, GINS2, GINS3, GTSE1, H2AX, H2AZ1, HELLS, HJURP, HSPB8, HSPH1, ICMT, IL1RN, IMPA2, ITGAE, KIF14, KIF15, KIF18B, KIF20A, LBR, LIG1, LMNB1, LRRC59, LSM5, MAD2L1,
MCAM, MCM10, MCM4, MCM5, MCM6, MELK, MKI67, MOCS2, MYBL2, MYBPC1, MYCBP, NCAPG, NCAPG2, NDC80, NEIL3, NPY, NR2F1, NUSAP1, OIP5, PARP2, PBK, PCNA, PHGDH, PLK1, PLS1,
POLD2, POLE2, POLR3G, POLR3K, PRC1, PSAT1, RACGAP1, RANBP1, RBBP8, RFC2, RFC3, RFC5, RNF128, RPA2, RRM1, RRM2, SCML1, SDF2L1, SHCBP1, SKP2, SMC4, SNAP25, SNRNP25, SORD, SPC25,
SPDL1, SPP1, SRM, SUV39H1, TACC3, TIPIN, TMEM97, TMPO, TMT1A, TMX1, TOP2A, TPX2, TRIP13, TRMT5, TSPAN8, TUBG1, TYMS, UBE2S, USP1, VRK1, YKT6, ZWINT
